Gene set: Lapatinib ditosylate_LOX-IMVI
Species: Homo sapiens
Database: Harmonizome dataset Tahoe Therapeutics Tahoe 100M Perturbation Atlas
Description: Lapatinib ditosylate perturbation in LOX-IMVI cell line (Tahoe Therapeutics)
Set type: drug perturbation
Association: gene-drug perturbation associations by differential expression of gene following drug perturbation
Measurement: gene expression by RNA-seq

Increased expression (100):
DTNA EXT1 RPS12 RPS3 RPL37A RUNX1 RPL26 TPT1 MYO10 TEAD1 SAMD3 RPL13A INTS6 MARCHF4 NAV3 HIVEP2 MCTP1 DOCK4 SDCCAG8 RPS2 ANK3 RPL6 RPS27A HSPA8 RPS13
RPL35A RPS29 RPS8 RPS25 DSCAM SAMD4A ZEB1 NTM RPL9 MAP4K4 HMGA1 PRKCE SLC2A3 CTIF ZSWIM6 ESM1 RPS23 RASSF8 EFNA5 MGAT5 MSN KIAA1217 TSC22D2 GRAMD1B RPS10
NEDD4L KHDRBS3 GLS2 CORO1C RPL5 PTPRG PRKG1 OGT LRCH1 IGF2BP2 ASCC3 NLK ASAP2 GPHN CTBP2 PSMD14 CFAP251 RPS15A TRIM44 ASPH RCC1 MEMO1 FOSL1 TFRC RPL27
HDAC9 NUP58 ADAM19 SCD ZCCHC7 OSBPL8 ASAP1 PBX3 POLR2A CMSS1 PARD3 MSR1 UBE2E2 USP34 HNRNPA2B1 ACVR1 CALD1 TRAF3 ADAMTS6 FLNC RPL7A CDK14 LIMA1 RASA2 C2CD2

Decreased expression (100):
- VIM (vimentin)
- TMSB10 (thymosin beta 10)
- AKAP12 (A-kinase anchoring protein 12)
- PTMA (prothymosin alpha)
- PABPC1 (poly(A) binding protein cytoplasmic 1)
- FTL (ferritin light chain)
- HSP90B1 (heat shock protein 90 beta family member 1)
- RPLP1 (ribosomal protein lateral stalk subunit P1)
- MMP12 (matrix metallopeptidase 12)
- CALM1 (calmodulin 1)
- ALCAM (activated leukocyte cell adhesion molecule)
- RPS6 (ribosomal protein S6)
- FNDC3B (fibronectin type III domain containing 3B)
- YWHAZ (tyrosine 3-monooxygenase/tryptophan 5-monooxygenase activation protein zeta)
- TPM4 (tropomyosin 4)
- PLEKHA5 (pleckstrin homology domain containing A5)
- YBX3 (Y-box binding protein 3)
- AHNAK (AHNAK nucleoprotein)
- VCL (vinculin)
- LIMS1 (LIM zinc finger domain containing 1)
- KPNB1 (karyopherin subunit beta 1)
- PKM (pyruvate kinase M1/2)
- EIF4A1 (eukaryotic translation initiation factor 4A1)
- GPC6 (glypican 6)
- FOXP1 (forkhead box P1)
- RPS4X (ribosomal protein S4 X-linked)
- ACTG1 (actin gamma 1)
- ACTR2 (actin related protein 2)
- HSP90AB1 (heat shock protein 90 alpha family class B member 1)
- RAD21 (RAD21 cohesin complex component)
- TOP2A (DNA topoisomerase II alpha)
- NUCKS1 (nuclear casein kinase and cyclin dependent kinase substrate 1)
- CD44 (CD44 molecule (IN blood group))
- BTG1 (BTG anti-proliferation factor 1)
- ERRFI1 (ERBB receptor feedback inhibitor 1)
- SLC8A1 (solute carrier family 8 member A1)
- PNRC1 (proline rich nuclear receptor coactivator 1)
- NAV1 (neuron navigator 1)
- CTSB (cathepsin B)
- RPL32 (ribosomal protein L32)
- CD109 (CD109 molecule)
- NPM1 (nucleophosmin 1)
- PLOD2 (procollagen-lysine,2-oxoglutarate 5-dioxygenase 2)
- EIF1 (eukaryotic translation initiation factor 1)
- GNAS (GNAS complex locus)
- P4HA1 (prolyl 4-hydroxylase subunit alpha 1)
- CDK6 (cyclin dependent kinase 6)
- KCNMA1 (potassium calcium-activated channel subfamily M alpha 1)
- ITGB1 (integrin subunit beta 1)
- POTEF (POTE ankyrin domain family member F)
- ARPC2 (actin related protein 2/3 complex subunit 2)
- DIAPH3 (diaphanous related formin 3)
- TRIO (trio Rho guanine nucleotide exchange factor)
- EIF4G2 (eukaryotic translation initiation factor 4 gamma 2)
- RPLP0 (ribosomal protein lateral stalk subunit P0)
- MARCKS (myristoylated alanine rich protein kinase C substrate)
- RPS19 (ribosomal protein S19)
- TANC2 (tetratricopeptide repeat, ankyrin repeat and coiled-coil containing 2)
- HAS2 (hyaluronan synthase 2)
- PTCHD4 (patched domain containing 4)
- GBE1 (1,4-alpha-glucan branching enzyme 1)
- BMPR2 (bone morphogenetic protein receptor type 2)
- LMNA (lamin A/C)
- IQGAP1 (IQ motif containing GTPase activating protein 1)
- ANXA2 (annexin A2)
- BZW1 (basic leucine zipper and W2 domains 1)
- ETS1 (ETS proto-oncogene 1, transcription factor)
- LOC112694756 (uncharaterized LOC112694756)
- LIMCH1 (LIM and calponin homology domains 1)
- SERPINE1 (serpin family E member 1)
- TXNIP (thioredoxin interacting protein)
- TPI1 (triosephosphate isomerase 1)
- MT2A (metallothionein 2A)
- CANX (calnexin)
- SEPTIN7 (septin 7)
- CTNNA1 (catenin alpha 1)
- MYOF (myoferlin)
- PDE4D (phosphodiesterase 4D)
- RBM39 (RNA binding motif protein 39)
- PTPRD (protein tyrosine phosphatase receptor type D)
- HSPA5 (heat shock protein family A (Hsp70) member 5)
- RPL34 (ribosomal protein L34)
- MXI1 (MAX interactor 1, dimerization protein)
- NDRG1 (N-myc downstream regulated 1)
- KLF6 (KLF transcription factor 6)
- FRMD6 (FERM domain containing 6)
- PRRC2C (proline rich coiled-coil 2C)
- EMP1 (epithelial membrane protein 1)
- H1-0 (H1.0 linker histone)
- CAVIN1 (caveolae associated protein 1)
- CUX1 (cut like homeobox 1)
- NLGN1 (neuroligin 1)
- LMAN1 (lectin, mannose binding 1)
- IFI16 (interferon gamma inducible protein 16)
- GNAQ (G protein subunit alpha q)
- KIF5B (kinesin family member 5B)
- MAP1B (microtubule associated protein 1B)
- HSPD1 (heat shock protein family D (Hsp60) member 1)
- PDIA3 (protein disulfide isomerase family A member 3)
- SMAD3 (SMAD family member 3)
